# CPC012 ASC 24H-BRD-K13794505-10.0

Organism: Homo sapiens
Source: Enrichr library LINCS L1000 Chem Pert
Set type: genes differentially expressed after treatment with a drug or compound
Resource: https://clue.io/

Up-regulated or higher (39):
- TBX2 (T-box transcription factor 2)
- IFT81 (intraflagellar transport 81)
- DTNA (dystrobrevin alpha)
- WSB2 (WD repeat and SOCS box containing 2)
- KCNQ2 (potassium voltage-gated channel subfamily Q member 2)
- LPAR2 (lysophosphatidic acid receptor 2)
- PKLR (pyruvate kinase L/R)
- TRPM3 (transient receptor potential cation channel subfamily M member 3)
- TBC1D1 (TBC1 domain family member 1)
- PRPF4 (pre-mRNA splicing tri-snRNP complex factor PRPF4)
- HUNK (hormonally up-regulated Neu-associated kinase)
- SLC30A3 (solute carrier family 30 member 3)
- PPP2R5B (protein phosphatase 2 regulatory subunit B'beta)
- TXNRD1 (thioredoxin reductase 1)
- TAPBPL (TAP binding protein like)
- HAVCR1 (hepatitis A virus cellular receptor 1)
- YRDC (yrdC N6-threonylcarbamoyltransferase domain containing)
- CRELD2 (CRELD disulfide isomerase 2)
- LAMP2 (lysosome associated membrane protein 2)
- NRXN2 (neurexin 2)
- ADK (adenosine kinase)
- TCF12 (transcription factor 12)
- CACNA1G (calcium voltage-gated channel subunit alpha1 G)
- ADRA1A (adrenoceptor alpha 1A)
- CD40 (CD40 molecule)
- HMOX1 (heme oxygenase 1)
- IREB2 (iron responsive element binding protein 2)
- IGKC (immunoglobulin kappa constant)
- ADA (adenosine deaminase)
- EDA2R (ectodysplasin A2 receptor)
- ZNF148 (zinc finger protein 148)
- CTNND2 (catenin delta 2)
- SOX11 (SRY-box transcription factor 11)
- CRK (CRK proto-oncogene, adaptor protein)
- L1CAM (L1 cell adhesion molecule)
- IL16 (interleukin 16)
- EPS15 (epidermal growth factor receptor pathway substrate 15)
- SFI1 (SFI1 centrin binding protein)
- WNT7A (Wnt family member 7A)

Down-regulated or lower (30):
PPIB, ARMH3, APOC4, EIF3M, BRCA2, CPNE6, ARRB2, DNAJC2, RAB27A, CENPS, DHRS7, ASS1, AHCYL2, CD33, RALGDS, ASGR2, RETREG2, ASAP3, CLEC4M, BRD4, GRN, ADGRB3, CRY2, ATF4, AP3D1,
ASH1L, CRTC3, BFAR, NTRK2, HCG4
